Organism: Homo sapiens
Source: CM4AI KOLF21J CRISPRi Gene Perturbation Atlas, Harmonizome

Up-regulated genes (275):
SPATA31A6, ISOC2, EZH1, EBLN1, MAGED4B, METTL25, CHRM1, ATP1A4, SIRPA, TENM2, NDUFV3, ZFYVE28, CENPC, SPAM1, FITM1, MEIS2, SFMBT1, GNS, LIMS4, EPHB3, TSNAXIP1, CLEC4G, AWAT1, RARA, TAS2R50,
NACAD, ZNF614, C13orf46, SUSD2, OR2AT4, HLX, MMP20, CALHM3, PKD1L1, LRRD1, ACTL8, ESAM, SLC26A9, ZBED8L, STKLD1, ANKRD50, SLC17A6, LRATD1, ZNF45, BMP3, LTO1, ATG16L1, IGHMBP2, SEMG1, ACAN,
CUL3, CYTH1, C9orf57, OSR1, ENSA, ZNF562, FBXO47, DSC1, PLVAP, GRIN1, IFI35, RBM18, GGTA1, GNLY, CSNK1A1, HIF1A, RPL30, USP53, SPDYE11, OXLD1, GPR149, IL12RB1, TP53I13, TARM1, LMOD3,
CLCNKA, CCL5, RPL12, SYMPK, TBC1D14, MESP1, ABO, RPL41, RFX8, PTH2, DYNC2I1, GALR1, MYOC, RPL36A, PCDHGB4, NTRK1, TSPAN32, RB1, ZNF570, AGR3, KASH5, ZC3H6, ASB12, SEC11A, DRC1,
TM4SF1, ALG10B, RGS11, OXER1, PRR18, RNASE6, GMCL2, VSX1, DNAAF19, SERPINA12, ZNF593OS, RGPD5, PLEK2, ETV5, FOXM1, CXCR6, GATA1, ANKRD30A, TAS2R19, GDPD4, PRG4, SPINK9, SYTL4, ADAMTSL1, ABCA6,
RPL37, RPL24, EEF1A1, SUPT20HL1, LGALS14, OIP5, GRM4, IRGM, CATSPERT, TPPP3, ARMCX5-GPRASP2, BMP5, C12orf57, CYP3A43, TMEFF1, AJM1, PTH, BTBD19, CLIC5, CDH6, SPDEF, PROZ, CLIC4, PDZRN4, ITGB1BP2,
FNDC5, THSD8, ATOH8, CFAP97D2, MARCOL, QDPR, TMA16, ANXA10, OR52H1, INSRR, CYLD, ADAMTS1, PRKG1, IL20RB, TMEM225, SERPINB8, PDLIM4, CCR8, LYZL6, GIMAP4, TNFSF15, TMEM88, ZNF668, ZSWIM6, ZNF469,
ART4, PNMA8B, BATF2, GDPD3, C10orf67, PAGE2B, C6, KRT222, RPL10, CLCF1, SLC9A5, PAPOLB, TMEM40, GPX5, RUBCN, DUSP10, MYH15, CPSF4L, ANO10, PLAT, AIRE, LRRC71, CHST8, CCDC61, FMO2,
CDC23, SUCO, FOXC1, MYORG, FTL, F11, ALKBH7, SMIM22, ACTG2, FRMPD2, KIRREL2, GET1, BOLL, CNOT7, FXYD1, IGFL4, C15orf61, TRPM8, ROS1, RTL10, GK3, ARL14EPL, TMEM151A, REP15, SIGLEC15,
RPS16, ANKRD28, IRX5, LAP3, HLF, ZNF517, TTC24, FAM90A1, OTUD3, OR9Q1, CRYGN, TNFRSF19, NCR1, FAM120AOS, NTN5, GRM6, EPO, KCNJ9, C10orf105, SPATC1L, OR56B2, SIRPB2, PCDHA13, CD86, PLET1,
BEST2, GGN, SLC13A1, GFI1B, ZNF844, ZNF280A, CCNB3, SLC46A2, FN1, USP15, RPL13A, PAX7, RPSA, ASIC3, OR52N2, BHLHA15, MPIG6B, FAM135B, WNT10B, NCCRP1, CNBP, UPF3A, PTBP2, RHOQ, PNMA8A

Silenced gene: GFM1
